Human CD4+Tlyphocytes 52 years vs 72 years GSE62373 aging:182
Homo sapiens, Enrichr library Aging Perturbations from GEO

Study: GSE62373
Set type: genes differentially expressed between older and younger samples
Resource: http://www.ncbi.nlm.nih.gov/geo/

Up-regulated or higher (270):
ABT1 ACOT4 ACTR10 ADGRG1 ADGRG5 ADHFE1 ADRB2 ADTRP AHSA2P ALG6 AMY2B AP1G2 APOBEC3G ASCL2 ASTE1 ATP13A1 ATP6V1E2 AZI2 B4GALT5 BSDC1 BTN3A2 BTN3A3 C18orf32 C5orf58 CALU
CARNS1 CBR4 CCDC112 CCDC14 CCDC86 CCL5 CD37 CD3E CD8A CDC23 CEBPA CEBPG CEP250 CHST13 CISD2 CNOT3 COG8 CREBZF CRYZ CST7 CTSF CTSG CX3CR1 DEFA1 DEFA1B
DEFA3 DENND10 DGCR8 DHRS7 DHX32 DHX38 DNAJA4 DPYD EFHD2 ENC1 ENOSF1 ENPP4 EOMES EPHX2 EPS15 ESCO1 EVA1C FAM8A1 FCRL6 FGFBP2 FHIP2A FOXI2 FZD6 GBP5 GCA
GFI1 GHDC GNLY GOLGB1 GTSF1 GZMA GZMB GZMH GZMM H2BC21 H2BC3 H2BC4 H4C5 HBB HDAC11 HEMK1 HENMT1 HIBCH HKDC1 HLA-DPB1 HLA-DRB1 HLA-DRB3 HLA-DRB5 HLA-G HMGN2
HNRNPA3 HOPX HPS3 IER3IP1 IFIH1 IFNG IL18RAP IL27RA ING2 INO80E IQGAP1 ITGA4 ITGAM JKAMP KCNT1 KDM3A KDM5D KIR2DS5 KLRD1 KLRF1 KMT2A KRT72 KRT73 LAG3 LCN2
LENG8 LGALS9 LINC00339 LOC101928150 LRRC8C LUC7L3 LY6E MAP3K7CL MAP3K8 MATK MCOLN2 METTL3 MFF MGRN1 MIAT MON2 MT1E MTMR4 MYB MYOM2 NAA60 NAPB NAPRT NCBP1 NCF2
NFKBIB NKG7 NKTR NLRC5 NME4 NOLC1 NPDC1 OGT OPA1 ORMDL1 OSBPL5 OSBPL7 PACS2 PALLD PBX4 PCF11 PEX1 PGAP3 PI4KAP1 PIP4K2C PKN2 PLEKHG3 PNISR POC1B POGLUT3
PPFIBP2 PPIA PPP1R12A PPP1R21 PPP4R3B PRADC1 PRF1 PROK2 PRR5L PRSS23 PRSS53 PSMD1 PSTPIP1 PSTPIP2 PTGDR PTGS2 PTPN12 QTRT1 RAB15 RAB38 RAP2A RBBP7 RBM17 RBM25 RHOC
RLF RPA2 RSRP1 RUVBL2 S1PR5 SAMD3 SAP30 SARS1 SEC24D SENP2 SEPTIN1 SEPTIN7 SFI1 SH2D1A SLC15A4 SLC25A29 SLC35C1 SLC39A10 SMAP1 SMARCAD1 SMIM7 SNORA70 SNORD13 SNORD14A SNORD31
SNORD36A SNORD73A SPDL1 SPG11 SPRYD7 STOM STRADB SUSD1 TAF5 TARP TBC1D2B TBL1XR1 TCFL5 TENT5A TFCP2 TGDS TGFBR3 TMEM131 TMEM209 TMEM214 TOX4 TRIT1 TSHZ2 TSHZ3 TSLIG3A
TTC38 TUBE1 TYMS UBA2 UBA6 UBE3B UFSP2 UGDH UHRF2 VASP VAV1 VCPIP1 WSB2 XPO1 ZBTB11 ZCRB1 ZKSCAN2 ZNF23 ZNF404 ZNF683

Down-regulated or lower (330):
AAK1, ACTN1, ACTRT1, ADCY2, ADM, ADM2, AGO2, ALPG, ANKRD53, ANPEP, ARHGEF15, ARHGEF40, ARID4B, ARL17A, ARPC3, ART4, ATOX1, ATP1B2, ATP2B1-AS1, AUTS2, AVPI1, BAGE5, BAHD1, BATF3, BEND7,
BIRC3, C22orf23, C8orf34, CALHM1, CASTOR3P, CBX5, CCDC140, CCDC174, CCDC89, CCL2, CCL3, CCL3L1, CCL3L3, CCL7, CCR1, CCR4, CCZ1B, CD1C, CD3G, CD5, CDH15, CDHR4, CDK11A, CEBPB, CELSR1,
CENPN, CFL2, CIB1, CLEC12A, CLECL1, CLN6, CMC2, CMTM8, CNIH4, COA3, COL20A1, COTL1, COX6B1, COX7A2, COX7C, CREBBP, CRHR1, CRISP2, CTSB, CWC25, CXCL2, CXCL8, CXorf38, CYP4V2, DDIT3,
DDX17, DEFB123, DIPK1A, DMRTB1, DNAH7, DNAJC5G, DZANK1, EBPL, EGR1, ELMOD3, EMP1, EPSTI1, ERGIC2, ESPL1, EXOG, FAM163A, FAM219A, FAM43A, FBLN7, FCER1A, FEV, FGL2, FMO2, FOSL2, GADD45A,
GADD45B, GCM1, GDAP1L1, GDPD4, GFRA3, GK2, GLB1L, GLIPR1L2, GNL3L, GPR119, GPR132, GPR183, GPRIN3, GRB2, GSK3A, GVINP1, H2BC11, H4C3, HAVCR2, HCN3, HELZ2, HES1, HES4, HLA-A, HLA-DQB1,
HLA-DRB4, HLA-DRB6, HNRNPR, HOXA7, HOXB1, HOXB6, HOXC5, HS3ST3A1, HSD17B12, ICAM3, ID2, IDO2, IER3, IFI27L2, IFI30, IFNA10, IGF2BP1, IGSF6, IL1B, INSM1, IPO8, IRS2, IRX6, ITM2A, JOSD1,
KCNH4, KCTD21, KIAA1143, KRT1, KRT23, LBP, LCE1B, LEPROT, LGALS12, LGALS2, LMNA, LOC102467079, LOC401052, LRRC41, M1AP, MAFB, MAFF, MAN2C1, MAP3K14, MAS1, MCEMP1, MCU, MGST2, MIDN, MROH2B,
MRPL14, MUCL3, MYH4, MYOZ1, NANOS2, NAPSB, NAT14, NBL1, NBPF9, NDUFA3, NELFE, NEU4, NEUROG3, NINJ1, NINJ2, NIT1, NNMT, NR2F2, NRIP3, NUDT17, NUFIP2, NUP58, NXT1, OR2W3, OR4C13,
OR52B6, OR52D1, OSBPL8, OSM, PADI1, PASK, PDE4D, PDLIM7, PEX6, PI16, PLAUR, PLCH2, PLD2, PLEKHF1, PLK3, PLP2, PNP, POU5F2, PRAMEF5, PRR15L, PRR23E, PSORS1C1, PTAFR, PTPRC, PXN,
RAB33A, RAB6B, RBM12B, RBPJL, RGCC, RGMA, RGS16, RILP, RNASE6, RNF125, RNF39, RP1L1, RPL21, RPL22L1, RPL35, RPL36AL, RPL39, RPS10, RRAGD, RSPO3, S100A1, S100A9, SC5D, SELPLG, SEMA6B,
SESTD1, SFMBT2, SH3GL1, SH3KBP1, SIGLEC8, SIPA1L3, SIRAL2, SLC25A36, SLC2A3, SLC35D2, SLC43A2, SLC67A1-AS, SLC7A5, SLFN5, SMAD7, SNF8, SNHG15, SNRPD3, SOWAHC, SOX4, SOX8, SP6, SPACA4, SPATA13, SPATA2L,
SPIN1, SPINK2, SPRYD3, SS18L2, SSH1, STS, SYNGAP1, TAMALIN, TAOK1, TAS2R5, TEDDM1, TEX30, TFAP4, TGFBRAP1, THBD, THBS1, THOC2, TIAM1, TIPE1, TLCD1, TMEM150A, TMEM207, TMEM258, TNFRSF9, TOB1,
TPSG1, TRIB1, TRIM49, TSPAN18, TSPYL1, UBE2H, UBN2, UBXN2A, UGGT1, USH1G, USP10, USP36, VAMP8, VAX2, VIPR1, VNN1, VSX2, VWA7, WASH7P, WNT7A, YBEY, ZBTB10, ZMIZ1, ZNF10, ZNF135,
ZNF256, ZNF532, ZNF815P, ZNF821, ZRANB1
